Longitudinal Characterization Immune Hepatitis GSE119117 1
Homo sapiens, Enrichr library RNAseq Automatic GEO Signatures Human

Study: GSE119117
Set type: genes differentially expressed between conditions of a GEO RNA-seq study

Up-regulated or higher (250):
BAG2 CDC14A PHLPP1 SPOCK2 ZNF689 TRAV18 NKRF PPP3CC SCML4 TSR2 MTERF4 RP11-286N22.8 IRF6 THADA MDGA1 RCL1 NME4 OPN1SW TGFBR2 AC012358.4 ITK ASB7 AMBRA1 SPTBN1 PALS1
RAPGEF6 SMG6 CNN3 GNB5 AK5 RP11-763B22.3 SUV39H1 NELL2 EZR GSTM4 PMS2P1 CECR7 CDIN1 C16orf54 UBE2H EFNA1 JMJD7 TRAV17 SERPINE2 CASTOR3P PHF10 SLAIN1 SNTA1 TMEM170A RHNO1
BCAS4 AMIGO1 C1DP1 RNF4 CHN1 APOLD1 RP13-585F24.1 SMAD3 RAD21 CCNB1IP1 TRBV2 C10orf95 MCPH1 WWP1 NAA30 MYO5C UBE2Q2 HABP4 LRRC8B MAPK13 BROX CD5 EMG1 HECA TDP1
CDR2 TSLIG2 MSI2 TRMT61B POLE3 ZFX GSTM1 TRIM37 PHC1 ZCCHC18 TNIK TRIB2 CD6 CLHC1 FUT8 CDC42SE1 ZNF222 ZNF367 TLE5 INPP4B JADE1 GDF7 TGS1 PELO DHRS13
LRRC8C CDCA7L POU5F1B PRKCQ DBF4 EPB41 ARHGAP15 STXBP1 TRIM59 ANKRD28 RPL13AP7 RBMX CMBL PDXDC1 RP11-492M23.2 SGPP2 CAMK4 ULK4 NEMP2 MLLT3 BEND4 SEPTIN6 CNKSR2 ASTE1 IRGM
CTCF SLC41A1 QRSL1 EID3 TRGV10 CPA5 CENPV TIPARP HBS1L CRY1 BUB3 SLC35D1 TRAV8-1 WDR54 B4GALT4 TRBV12-3 ZNF227 RPS4X OPTN ZNF107 MIR9-1HG HSDL1 LGR4 NAA15 EEIG1
TRAV8-3 STK17A GJB6 TMEM97 TRAV2 BACH2 PRKX PORCN SMARCD1 GRAP2 ABCG2 CYLD ARHGEF5 RAB3IP KPNA6 RAD18 KDM6A ABCE1 CCL28 PRPS1 CNOT9 PDRG1 LRIG1 ZNF567 RFWD3
UNC119B NIP7 MATR3 WDR53 SP4 RMP64 RHOH RCN2 MPP2 ORMDL3 TRAV8-6 UBXN2A LETMD1 TRBV5-8 EDARADD SLC25A38 RPL21P119 CEP68 ZNF766 PWP1 SLC38A1 STXBP5 UQCC6 CD28 CUL2
GYPC SPDYE3 MICE TRAV8-2 SPATA13 RBBP7 MRPL9 PRKCZ ELK4 ASB8 RBL1 FAM86B1 TCEANC APBB1 ZFP82 CCSER2 HMCES TSPYL4 PPIG SIMC1 KCTD10 MARCHF3 STAM RAE1 DNAJC9
RWDD2A VIRMA NBEA CEACAMP3 LRATD2 SESN1 LANCL1 MTA3 TOMM70 RPF1 C12orf42 P2RY10 SNRK RP11-345J4.5 CFAP20 SMN2 NEK11 FARS2 DDX6 CSTF1 MDS2 CARHSP1 CCR9 NOP58 RSBN1

Down-regulated or lower (250):
ABCC3, ABCC6, ABCD1, ABITRAM, AC079325.6, ACER3, ACOX3, ACP2, ACVRL1, AD000671.6, ADGRE2, ADPGK, AGO4, AGTPBP1, ALOX5, ANOS1, ANOS2P, AOAH, APOBR, ARAP1, ARAP3, ARHGAP22, ARHGAP26, ARHGEF10L, ARHGEF40,
ASRGL1, ATP11A, BOK, C3orf86P, C4orf33, CADM4, CALML4, CAST, CAVIN3, CCDC13, CCPG1, CD244, CD34, CDC42EP1, CEACAM4, CEP63, CFD, CH17-431G21.1, CHN2, CHST15, CLCN5, CLDN23, CLEC12A, CLEC12B, CLEC1A,
CLEC1B, CLEC3B, CLMN, CLPB, CMIP, CPNE8, CPXM1, CSF1R, CSF2RB, CTBP2, CYBA, DAGLA, DAPK1, DDX3Y, DMXL2, DOCK1, DOCK5, DOK2, DRC8, DYSF, EGFL7, EIF1AY, EMC1, EMILIN1, EMILIN2,
EPB41L3, EPDR1, ERICH1, ETV6, EVC, EVI5, F12, FAM167A, FCGR2A, FCHO2, FGD4, FGL2, FGR, FMO5, FN1, FRG1JP, FSTL3, GAA, GATA2, GFRA2, GLB1L, GLUL, GM2A, GOLGA8K, GPBAR1,
H2BC18, HAAO, HAL, HCG4P5, HDLBP, HK3, HLA-DQB2, HMOX1, HPSE, IFNAR2, IMPDH1, IQSEC2, ITGA9, KCNB1, KCNE1, KCNK17, KCNMB1, KDM1B, KDM5D, KLHL18, KRT5, KYNU, LGALS2, LILRA1, LILRA5,
LILRA6, LILRB1, LILRB2, LILRB4, LPCAT1, LRRK2, LTBR, LYZ, MANBA, MAP3K11, MCOLN1, MEGF9, MERTK, MILR1, MIS18BP1, MOCOS, MOSPD2, MPHOSPH6, MS4A14, MYCN, MYO1A, NADK, NAIP, NAPRT, NHSL1,
NLGN4Y, NLN, NMNAT1, NOMO2, NOTCH3, NPR3, NQO2, NUDT12, NUTM2A, OCLN, OPLAH, OSCAR, OXCT2, OXER1, P2RX1, PADI2, PAPSS2, PCGF2, PDIA5, PGM5, PIK3R6, PLEC, PLOD3, PLXNB2, PLXND1,
PPIL3, PRAM1, PRKY, PROM1, PRSS57, PTGDR2, RARA, RET, RIN3, RMDN1, RNH1, RNPEP, RP11-153M7.3, RP11-15J10.1, RP11-213G2.1, RP11-497H16.7, RP11-848G14.2, RP11-848G14.5, RP11-974F13.5, RP11-98J23.1, RP4-576H24.4, RPS4Y1, RXRA, S1PR3, SDS,
SEC24D, SEMA4A, SERAC1, SIGLEC15, SIGLEC6, SIRPB1, SLC11A1, SLC16A3, SLC22A16, SLC24A4, SLC37A2, SLC68A1, SNX21, SPATC1, SPESP1, STX7, STXBP2, SULF2, SULT1A1, TAFA2, TBC1D2, TBC1D8, TBX6, TDRD9, TET2,
TMEM171, TMSB4Y, TNNI2, TNRC18, TPCN2, TRAPPC12, TRIB3, TRPV4, TTC7A, TTLL4, TXLNGY, TYMP, UACA, UNC93B1, USP9Y, UTY, VASH1, VCAN, VENTX, WDR49, ZC3H3, ZFY, ZNF205, ZNF385A, ZSWIM6
